Set: CEBPE
Species: Homo sapiens
Database: Harmonizome dataset CM4AI KOLF21J CRISPRi Gene Perturbation Atlas
Description: CCAAT/enhancer binding protein (C/EBP), epsilon. The protein encoded by this gene is a bZIP transcription factor which can bind as a homodimer to certain DNA regulatory regions. It can also form heterodimers with the related protein CEBP-delta. The encoded protein may be essential for terminal differentiation and functional maturation of committed granulocyte progenitor cells. Mutations in this gene have been associated with Specific Granule Deficiency, a rare congenital disorder. Multiple variants of this gene have been described, but the full-length nature of only one has been determined. [provided by RefSeq, Jul 2008] (NCBI Entrez Gene Database, 1053)
Set type: gene perturbation
Association: gene-gene perturbation associations by differential expression of gene A following perturbation of gene B
Measurement: gene expression by RNA-seq

Increased expression (258):
LYL1, HAPLN2, UCN, FOSL2, STARD5, TMEM86A, TFF3, GABRB1, KLHL35, ABCC11, TMEM40, MSX1, PROX1, THTPA, CERKL, TSNAXIP1, TMEM139, SNTN, CBY3, ALKAL1, CFAP157, BTG4, KIF19, MEPE, CYP2C18,
DDX60L, IL22RA1, CD1C, NXPH4, SLC46A3, ZNF208, HRH4, ABCC9, CD6, CD96, MYBPHL, RASL10A, SPOCK2, FAM167B, AKR1C4, PCDHB6, TM4SF1, ADH1B, NEU4, TNFSF10, FLI1, HCRTR2, RFPL2, CXCL1, SFTPD,
BSX, PCDH8, F9, C8orf74, MUSK, MSC, GDNF, MRPL53, SH2D7, SMIM9, WT1, TKTL2, TKTL1, KCNJ4, SLC15A5, ARHGAP36, CSMD3, C6orf58, SIGLEC7, TMEM89, SPDYE14, GBP6, GPR33, MGAM, HTRA4,
SLC2A5, TMPRSS3, HPR, PROC, MYL10, GATA3, EIF2S3B, GOLGA6L7, GSDME, WASL-DT, GREP1, IHO1, INKA2, PLAAT4, DEPP1, H1-4, DERPC, ALPG, ACP3, GATA4, DYNAP, OR51B5, THPO, AMBP, TNFRSF18,
PCDHB12, PTPRQ, ATP13A4, ISM2, FPR1, CES3, NR1I3, OR2AT4, OAF, MOV10L1, PXDC1, ABCB11, WNT9B, OPN4, VCX3B, CNTFR, FAM186A, KCNT1, C1QTNF1, SYCP1, POTEG, ACCSL, CLDN34, TESPA1, KIF9,
MAP3K19, WFDC9, NPHS2, PCDHGA4, NUPR1, SHISA8, SLC14A1, DPT, HAMP, AOC3, ZXDA, ANKRD33, TBC1D26, ACSM1, STBD1, LRRC43, KRTAP5-11, PLSCR2, RFPL1, COX7B2, MUC13, TMEM132E, IBSP, RGS4, NKX6-2,
ARHGAP40, DRC1, SLC17A7, GOLGA8O, PDK4, CFP, NLRP14, DAW1, CTSS, LYZ, TEKT3, NRIP2, RGCC, SLC22A24, P2RX6, RHBDL1, ILDR2, CEL, ANKRD53, DMRT1, CHST5, RASA4, B3GNT8, CHTF8, IL17C,
ATOH8, CLEC14A, UBE2NL, SP6, ABCA6, SPINT4, MUC6, HES2, CTAG2, EMCN, PRSS21, RNASEL, CCDC87, IFITM10, TRPM1, CHRM4, TAS2R43, RNF222, CLCA1, GALNT5, LGI1, CRYGN, COPZ2, HEATR5B, ASL,
NET1, INSIG2, SPPL3, HMCN1, NUBP1, ADAM17, ARTN, COX11, DCST2, ZNF546, PSMC3IP, POLI, H4C6, LRPAP1, MEF2D, XAB2, KIF1A, SUV39H1, MARCHF2, EXOC5, ANKRD9, PLEKHA4, MTHFS, GATD1, CYBRD1,
MYO9A, PAFAH1B2, H2AC4, H4C3, NTHL1, EPS8L2, CCDC148, SLC6A15, CDIPT, HSPB8, SPATC1L, TBC1D22A, NUFIP2, SAMHD1, RAI1, MTRES1, ZC3H6, STC1, OSGIN2, ISOC2, CARMIL3, IFITM3, ATG9A, MARK2, ZNF706,
TTC7A, EFNA4, RETREG3, DUS1L, GTF2E2, NLRP12, AP1M2, MARCHF6

Decreased expression (127):
PROKR2 LAT PTCH2 INKA1 ABI3BP FJX1 ARHGAP15 SRRM4 VRK2 ECD REPS1 LENG9 ANKRD28 ATP6AP1 GAB1 FSTL3 RIPPLY3 CCDC39 H2BC18 DIPK2A C6orf52 CALY REEP4 CTSK GNG11
ANKLE2 MYO1B TOMM6 ZNF223 PPAN CDK1 HDDC3 ZNF436 KRT86 PNLIPRP2 NECTIN4 UNC45B FKBP6 NFIX GNRHR PIERCE2 ENKUR RAPSN NDUFS1 LOX GJB3 OVOL1 MST1R NFAM1 CCDC85A
PCDHGC3 NHLH1 RTP1 PRSS27 DCLK3 FADS6 SLC17A6 SP100 PTGDS HMGCS1 SEC22A TBK1 PAGE4 PLD6 TMEM132D CFAP126 SLC4A1 NPC2 TRPM2 ZGLP1 MEIOB OTP CCDC170 ZBED6 DDX31
STEAP2 TIMCC ZNF431 RPS23 TFPT TXNDC17 HEXIM1 VDAC3 MOCS2 PARS2 GNGT1 SURF2 NBDY ELOVL5 CHST8 ARHGAP12 AKT2 PLS1 PLPP3 VPS51 ZSCAN29 ODR4 STK16 SLA SPN
AURKC CORO1C DGKQ CLDND2 ZBTB48 GEM ZNF112 MLLT6 RASGEF1A RTF1 BTBD17 H2BC10 FRMD1 SLC35A2 SYDE1 SNTB2 BMPR1B FLT4 SPINK8 SLC25A53 C14orf119 FZD3 CRYBG3 SEC16A ZNF764
CA10 CYP11A1
